Set: AC-38-WM38_0.01uM
Species: Homo sapiens
Database: Harmonizome dataset NIBR DRUG-seq U2OS MoA Box Gene Expression Profiles
Description: Dose=0.01uM (Novartis)
Set type: drug perturbation
Association: gene-drug perturbation associations by differential expression of gene following drug perturbation
Measurement: gene expression by RNA-seq

Increased expression (18):
- FKBP1A (FKBP prolyl isomerase 1A)
- GPX4 (glutathione peroxidase 4)
- ANAPC11 (anaphase promoting complex subunit 11)
- LGALS3BP (galectin 3 binding protein)
- THOC6 (THO complex subunit 6)
- CALU (calumenin)
- APRT (adenine phosphoribosyltransferase)
- RPL37 (ribosomal protein L37)
- RPL37A (ribosomal protein L37a)
- MCM5 (minichromosome maintenance complex component 5)
- WDR13 (WD repeat domain 13)
- RPS16 (ribosomal protein S16)
- LSM7 (LSM7 homolog, U6 small nuclear RNA and mRNA degradation associated)
- FKBP1C (FKBP prolyl isomerase family member 1C)
- RPL27A (ribosomal protein L27a)
- MYL6 (myosin light chain 6)
- PGP (phosphoglycolate phosphatase)
- TIMM8B (translocase of inner mitochondrial membrane 8 homolog B)

Decreased expression (1):
RPS7
